Organism: Homo sapiens
Source: Enrichr library Sciplex Drug Perturbation Signatures 2025
Set type: genes differentially expressed after treatment with a drug or compound
Resource: https://jaspar.elixir.no/

Up-regulated or higher (499):
ABCA12, ABCC5, ABR, ACTG1, ACTR3C, ADCK1, AFF4, AFTPH, AHCTF1, AHCYL1, AK3, AKR1C2, ALCAM, ANK3, ANKIB1, ANKS1A, AOPEP, AP1G1, AP1M2, APLP2, APPBP2, ARF1, ARFGEF2, ARID2, ARIH1,
ARL15, ARPC3, ARRDC3, ASTN2, ATE1, ATG13, ATOSA, ATP2B1, ATP5F1B, ATP5F1E, ATP5MC1, ATP5MF, ATP5MJ, ATP6V0B, ATP6V1A, ATP9A, ATRX, ATXN1, ATXN2, ATXN2L, ATXN7, ATXN7L1, BBLN, BCAR1, BCAS3,
BCL2, BCL2L13, BICRAL, BLVRB, BMP7, BPTF, BRAF, BRD3, BRK1, BRWD1, BTBD10, BTBD7, CALR, CAMKMT, CAPN1, CAPNS1, CC2D1A, CCDC6, CCND3, CCNG2, CCT4, CD164, CD24, CD63, CHCHD2,
CHD9, CHKA, CHST15, CIZ1, CKAP4, CLASP2, CLCN7, CLDN4, CLEC16A, CLIC1, CLIC4, CLTC, CLU, CMC1, CNKSR3, COPA, COPB1, COPE, CORO1B, COX4I1, COX6A1, COX6C, COX8A, COXFA4, CRK,
CSDE1, CST3, CTCF, CTNNB1, CTSD, CTTN, CXXC5, CYP1B1, CYRIB, DCAF5, DCDC2, DDX17, DDX6, DENND4C, DENND5A, DHCR7, DHX36, DIDO1, DMXL2, DNASE1, DNMBP, DRAM1, DSTN, DYNC1I2, EEF1A2,
EEF2, EHMT2, EIF2AK1, EIF3G, EIF4G3, EMSY, ENOX2, EPCAM, ERBB4, ERV3-1, ETFA, EXOC5, FAM107B, FAM222B, FBXO42, FBXW11, FGF13, FHIP1A, FHIT, FLNB, FOXN3, FOXP1, FTH1, FTL, FUT8,
FYCO1, GAPDH, GAPVD1, GDE1, GLCE, GNAS, GNB2, GNB5, GNGT1, GOLGA8B, GPR137C, GPX4, GREB1L, GRHL2, GRN, GSK3B, GTF2IRD2B, H2AZ1, HAGH, HECTD1, HELZ, HID1, HIPK1, HOOK2, HSPB1,
HSPH1, IMMP2L, INO80, INSIG1, IRS1, ITM2C, JUP, KANTR, KEAP1, KHDC4, KLHL23, KLHL24, KLHL36, KMT2E, KPNA4, KRT19, KRT8, KYNU, LAPTM4A, LGALS12, LGALS3, LIN52, LMAN2, LMTK2, LOC112694756,
LRCH3, LRMDA, LRRFIP2, LSM4, LUC7L, LURAP1L, MACROD2, MAFB, MAGI3, MALRD1, MAP3K1, MAP3K2, MARCHF7, MARK3, MBNL1, MBOAT7, MBTD1, MBTPS1, MDK, MDM2, MED13, MED6, MGP, MGST1, MIPOL1,
MLLT10, MMAB, MPHOSPH8, MRPL13, MXD4, MYL6, MYLIP, MYO9A, N4BP2L2, NADK, NAV3, NCOA1, NCOA3, NDUFS5, NDUFS8, NEK7, NFAT5, NLK, NOS1AP, NPDC1, NPLOC4, NPNT, NQO1, NRCAM, NRDC,
NRF1, NRG3, NSD1, NTN1, NUCB1, NVL, OAZ1, OS9, OSBPL1A, OSBPL2, OSBPL8, OST4, OTUB1, OVOL2, PACS1, PAIP2, PAN3, PAPOLA, PARD3, PARN, PATJ, PCDHB16, PCED1B, PCMTD1, PCSK1N,
PCSK7, PCYOX1, PDLIM5, PERP, PGLS, PGPEP1, PHAX, PIAS1, PIK3C2A, PIK3IP1, PITPNC1, PKM, PKP4, PLD3, PLEKHA6, PLIN4, PMEPA1, POMT2, POTEF, PPDPF, PPIB, PPM1D, PPP1R13B, PPP2R2C, PPP2R5E,
PPP6R3, PRKAR2A, PRKD1, PRXL2A, PSMA3, PSMA5, PSMD2, PSMD7, PSME4, PTGES2, PTPN12, PTPN4, PUM1, QPRT, RAB11FIP3, RAB31, RAB3IP, RAB5B, RABGAP1, RABL3, RAD51C, RB1CC1, RBBP5, RBM14-RBM4, RBM15,
RBPJ, REEP5, REV3L, RFX7, RGS17, RGS6, RHOBTB3, RHOC, RNASEK, RNF41, RNF43, RORA, RPL12, RPL15, RPL21, RPL23, RPL28, RPL29, RPL30, RPL32, RPL34, RPL35A, RPL37A, RPL39, RPL8,
RPLP0, RPLP1, RPS11, RPS15, RPS16, RPS17, RPS20, RPS21, RPS27, RPS29, RPS3, RPS6KA5, RSRP1, S100A10, S100A11, SACK1H, SBNO1, SCAMP4, SCD, SEC61A1, SELENBP1, SEMA3C, SERPINA2, SETD5, SFMBT2,
SGCG, SGMS1, SIDT1, SKP1, SLC38A10, SLC38A2, SLC39A11, SLC44A1, SLC44A2, SMURF1, SMURF2, SNX27, SOD1, SOS2, SPAG9, SPATS2, SPOPL, SPPL3, SPTSSB, SQSTM1, SRP14, SSR2, SSR4, STAMBP, STAT3,
STAU1, STIP1, STK38, STX16, SUCO, SUGP2, SUMF2, TACO1, TANK, TAOK1, TBL1X, TBL1XR1, TET2, TET3, TINCR, TKT, TLK2, TMEM179B, TMEM184B, TMEM65, TMPRSS4, TMSB10, TNRC18, TOP2B, TRAFD1,
TRIM28, TRIM33, TRIQK, TRPM7, TSLIG1, TTBK2, TTC6, TUBA1A, TUBB4B, TUBD1, TXN2, TXNRD1, UBA1, UBA2, UBA52, UBAP2, UBB, UBC, UBE2D2, UBE2E1, UBE2H, UBL4A, UBR4, UGGT2, UIMC1,
ULK1, UNK, USP3, USP32, USP8, UVRAG, VAC14, VAMP2, VCP, VDAC1, VHL, VIRMA, VPS36, VPS45, VRK3, WAC, WBP2, WDR20, WDR83OS, WDR89, WIPI2, WWP1, XIAP, YBX3, YIPF4,
YWHAB, YY1, ZBTB1, ZBTB10, ZBTB4, ZDHHC20, ZDHHC24, ZDHHC3, ZDHHC7, ZFC3H1, ZFHX3, ZFYVE1, ZMYM2, ZMYM5, ZMYND11, ZNF207, ZNF254, ZNF33A, ZNF33B, ZNF385B, ZNF467, ZNF562, ZNF580, ZNHIT1

Down-regulated or lower (500):
ABCB9, ACACA, ACOT7, ACSL3, ACTN1, ACTN4, ADAMTS19, ADAR, ADARB1, ADGRG6, ADIPOR2, AGO2, AGR2, AIF1L, AK1, AKAP1, ANKRD11, ANKRD27, ANKRD28, ANLN, ANP32B, AP2S1, AP3D1, APBB2, APP,
AREG, ARHGAP26, ARID4B, ARSG, ASCC3, ASPM, ATAD2, ATP1A4, ATP2A2, ATP8B1, AUTS2, B4GALT1, BCAS1, BCAS4, BICD1, BIRC6, BLM, BRCA2, BRIP1, BTBD9, BZW2, CA12, CACNA1D, CALM1, CALU,
CAMKK2, CANX, CARMIL1, CBFA2T2, CBFA2T3, CBFB, CBX5, CD81, CDC42SE2, CDK5RAP2, CDK6, CELSR1, CEMIP2, CENPB, CERS6, CFAP44, CGN, CHCHD3, CHD7, CHEK2, CKAP5, CLPX, CMIP, CMSS1, CNNM3,
COL12A1, CPA6, CREBBP, CTNND2, CUX1, CYBA, DCAF10, DCPH1, DDAH1, DDX18, DDX46, DEPDC5, DHX15, DHX57, DIAPH1, DIAPH2, DICER1, DLC1, DLG5, DOCK1, DOP1B, DPH6, DPY19L4, DROSHA, DSCAM,
DSG2, DSPP, DST, E2F3, ECE1, ECI1, ECPAS, EEA1, EHD4, EIF2AK2, EIF3A, EIF4G1, ELAPOR1, ELOF1, ELP2, EMCN, EMP2, ENSA, EP400, EPB41L1, EPHA4, EPHA6, EPRS1, ERN1, ETF1,
EVL, EXT1, EZH2, EZR, FAM120A, FAM168B, FAM174B, FANCA, FANCI, FCHSD2, FEZ2, FGD4, FGF12, FOXC1, FOXK2, FOXN2, FREM2, FRYL, FZR1, GALC, GALNT10, GALNT6, GFRA1, GGA2, GID8,
GNA14, GNAQ, GNPNAT1, GOLGA2, GPATCH2, GPC6, GPHN, GPR107, GRB2, GRID1, GSE1, GTF3C1, H3-3B, HACD2, HDAC8, HEATR6, HELLS, HIVEP3, HMCN1, HMGB1, HMGN1, HNRNPAB, HNRNPD, HNRNPF, HNRNPU,
HNRNPUL1, HS3ST3A1, HS6ST3, HSP90B1, HSPA9, HSPD1, IDH2, IFI27, IFI6, IGFBP4, IGFBP5, ILF3, INPP5A, INTS2, IQANK1, IQCE, IQGAP1, ISG15, ISG20L2, ITGB1, ITGB5, ITPR2, ITPRID2, ITSN1, JAK2,
JARID2, JMJD1C, KAT6B, KAZN, KCNK6, KHDRBS1, KIAA1958, KIF20B, KIF23, KIF4A, KNOP1, KNTC1, KPNB1, KRT18, KRT80, KYAT3, LDLR, LDLRAD3, LGALS3BP, LIN9, LLGL2, LMNA, LNPEP, LONRF2, LRIF1,
LRIG1, LRRFIP1, LSM14A, LYPD6, MACF1, MAGED2, MAN1A2, MAP3K20, MAST4, MBD4, MBNL3, MCM4, MED12L, MEIS2, MGMT, MIDEAS, MIS18BP1, MKI67, MLEC, MLLT3, MPP2, MREG, MSI2, MTDH, MTSS1,
MYBL1, MYO19, MYO5C, MYO6, MZT2B, NAA15, NAALADL2, NALF1, NANS, NAV1, NBEA, NCAM2, NCAPG2, NCKAP5, NCOR1, NEBL, NECAB1, NECTIN2, NF1, NFIB, NHERF1, NHSL1, NLN, NMD3, NOLC1,
NOP58, NR2F2, NRBP1, NSD3, NSMCE2, NT5C2, NT5C3A, NUCKS1, NUP107, NUP155, NUP214, OSBPL10, OXR1, P4HB, PACSIN2, PAFAH1B1, PAICS, PARD3B, PARD6B, PBX1, PBX3, PCBD2, PDE8A, PDIA4, PDS5A,
PEAK1, PFKFB3, PGCKA1, PHACTR2, PIEZO1, PIK3R1, PIP4K2A, PKIB, PKN2, PLCB1, PLEKHA7, PLK2, PLOD2, PLXNA4, PNPT1, PODXL, POLE, POLR1A, PPM1E, PPM1G, PPP3CA, PPP4R3B, PRC1, PREX1, PRKCA,
PRKCE, PRKDC, PRMT7, PROC, PTGES3, PTPN13, PTPRE, PTPRK, PTRH2, PUS7, RAB10, RAB6A, RABL6, RAD23A, RAD51B, RAI1, RANBP17, RASSF8, RBM39, RBPMS, RERE, RFWD3, RHPN2, RLF, RMND5B,
RNASE12, RNF216, RPL11, RPL23A, RPL36A, RPL38, RPL7A, RPRD2, RPS12, RPS18, RPS2, RPS25, RPS6, RRBP1, RREB1, RRP1B, RSF1, RSL1D1, RTN3, SAP130, SCAF11, SCAMP2, SCARB1, SCLT1, SDK1,
SENP5, SENP6, SEPTIN9, SET, SETX, SH3BP5, SHANK2, SHISA9, SHMT1, SIAH2, SIPA1L3, SKIL, SLC12A2, SLC1A5, SLC24A3, SLC25A24, SLC25A25, SLC27A4, SLC38A1, SLC39A6, SLC6A4, SLC7A1, SLC7A2, SLC7A5, SMARCC2,
SMC1A, SMC4, SMCHD1, SNRNP200, SNRPB, SNX14, SNX29, SNX5, SOBP, SON, SORT1, SPIDR, SPRED2, SPTBN1, SRGAP1, SRP72, SRPK1, SRRM2, SRSF4, SSR1, STAG2, STAT1, STC2, STK39, STRBP,
SUCLG2, SULF2, SYNCRIP, SYNE2, SYT12, SYTL2, TAF3, TANC2, TAPBP, TBC1D9, TCF7L1, TCTN3, TENM3, TGFB2, THADA, THBS1, THOC2, TIAM1, TK1, TLE1, TMBIM6, TMEM150C, TMEM164, TMEM64, TMSB4X,
TNPO2, TOP2A, TOPBP1, TPD52, TPD52L1, TPM3, TPM4, TPR, TPX2, TRIM25, TRPS1, TUBA1B, UBE4B, UBR5, UGDH, UHRF2, USP13, USP9X, VAV3, VCL, VDAC2, VGLL4, VMP1, VPS13B, VSIG10,
VTA1, WDHD1, WDR43, WDR62, WDR73, WEE1, WWC1, WWOX, XPO1, XPR1, XRCC2, ZC3H14, ZFP36L2, ZHX3, ZKSCAN1, ZMYND8, ZNF148, ZNF217, ZNF331, ZNF367, ZNF516, ZNRF3, ZRANB3, ZSWIM5, ZZEF1

Gene list: MCF7 PCI-34051 10UM 24H
